Organism: Homo sapiens
Source: Enrichr library LINCS L1000 Chem Pert Consensus Sigs
Set type: genes differentially expressed after treatment with a drug or compound
Resource: https://maayanlab.cloud/sigcom-lincs/#/Download

Up-regulated or higher (245):
GALNT6, DECR2, AIF1, ENPP1, ACSM3, PCLAF, IRF7, XAF1, PAEP, MMP12, DNAJC12, GNG10, ERLIN1, HBB, SELENOW, ENO3, GUCY1A1, LST1, CA12, SLC2A5, BPHL, FBP1, S100A7, CRHBP, TNS3,
GBP1, COMMD8, FSTL1, MSRB2, BMI1, SREBF1, SCGB2A2, NDUFS7, SERPINB2, C9, DEGS1, LGALS3BP, KDM5D, AOC1, HSD11B1, ZNF586, WASL, PCOLCE, NREP, DEFB1, HDAC9, LRRC17, SEMA3F, CTSG, LAMB1,
GAMT, CXCL10, DDX3Y, FLT3, EFNA1, FLRT3, AK4, CEACAM1, SLC75A1, RTN2, ADM, CXCL11, NRP1, SPRR1B, CALML3, FABP5, LAGE3, CLEC2B, ACTR3, CLTB, SDC1, DPYD, VNN1, ETS2, SST,
CXCL13, PIP4K2B, KLHL21, IGFBP1, SNAI2, KRT17, KRT16, CXCL14, MARCKS, HABP2, FAM162A, PI3, GATM, ITGAE, KRT23, ALOX5AP, CTNND1, TOX3, LAP3, AQP3, MYH10, EIF5A, TACSTD2, TAGLN, SPINK2,
JUP, NSA2, ADGRG6, CANT1, COL3A1, VCAM1, KLK11, NFAT5, IDO1, OASL, MMP9, RPS4Y1, PYCARD, TNNT1, PIM1, ADCY9, MSL1, DHX15, NNMT, PLS3, PLXNC1, NSG1, PRSS21, ESR1, BST2,
POLR2L, S100A2, SCML1, CTSZ, CAPZA2, TSPAN3, CDH16, KLK10, MST1, TXNDC9, IL1RN, ARMCX1, CDA, PLK1, ACAT1, CAMK2N1, TGM1, HNRNPL, GSTM3, EIF1AY, DNMT1, KRT10, FGFBP1, PLA2G15, C5,
EPS8L2, IFI44, RPS27L, S100A8, CXCL9, KRT5, C2CD5, CX3CL1, IFI6, CD93, IFIT1, FGL1, TOP2A, TUBA4A, DUSP7, TMEM126B, PAN2, NAV2, AREG, GBE1, RNASE3, KRT1, SPRR1A, ZMIZ1, GJA1,
IFIT3, COLEC11, AGTR1, RNASE1, CD200, CSRP1, S100A9, ECHDC3, TPM2, ARG1, C1QA, SLC17A3, TMEM45A, TSPAN4, LSM5, CHST15, NID1, TFF3, TMEM14A, MS4A4A, ARMCX2, MAPK6, PPA1, IMPDH2, SFN,
PDE2A, FRMD4B, CLEC11A, MTUS1, TGFB3, MVP, C1QB, KRT6B, RHCG, KLK12, G0S2, SLC25A24, CA2, HTRA1, ALPK3, SRC, OLFML3, HNMT, CGA, TMEM176A, CASP2, DPEP1, RNF167, FST, REC8,
PGAM1, COL5A1, DEPP1, RHOBTB1, ERG, THBS1, XBP1, ATP5MC2, CHSY1, EIF2S3, KRT14, MAFB, NPY1R, CST1, NRIP3, DCHS1, SETBP1, F12, LYPLA1, ATP5F1D

Down-regulated or lower (248):
PPOX, RPP38, TCTA, MAGEA1, SPA17, FUCA1, HMOX1, ITM2C, NTRK2, CD9, TPPP3, CD8A, BHLHE41, ATF3, RASSF2, BTG2, S100A10, NMRK1, RTCA, DNM3, TSPAN13, ABHD4, SMC1A, EPHA3, NFKB2,
KRT18, RADX, WBP11, TPTE, ZNF331, MAGEA10, WNK1, ABCC5, HLA-DQA1, TXNRD1, DNAJC6, ASNS, PRUNE2, HLA-DQB1, SORL1, LEF1, ZRSR2, PEA15, TGFA, CDKN1A, SLC26A2, ZBBX, SLC1A3, TNIK, DHRS2,
NACC2, MAGEA4, CHN1, KRT7, NCAPD2, RHOB, FABP7, KRT19, TSC22D1, MAGEB2, AGR2, TNFSF9, EPCAM, CHI3L2, LRRC23, LPXN, ERCC5, SFTPB, FOSL2, FRY, SSX1, PHIP, RCBTB1, SFRP1, UBA1,
DENND2D, SNAP23, NAP1L2, ITGB3, TMT1A, IRS2, SOHLH2, AKR1C1, COPS7A, WWOX, TPD52, SLC2A3, TGFBI, SERPINE2, CCDC69, TRAPPC2, PSAP, APLP2, GRIA2, CH25H, RASGRP1, MAGEC2, ERAP2, SYBU, TPSB2,
IL6, DCLRE1C, PON2, SPAG1, CYP1B1, MAGEA6, PEX11A, MLF1, SHC1, MT1M, GPM6B, S100P, PIM2, MSMB, STAT3, KLRB1, NQO1, BUD23, IKBKB, DRC9, VAMP1, PXN, ALDH5A1, AKR1C3, EGFL6,
MYBL1, UST, ASXL2, TSPAN6, SLC7A11, TAOK3, ARL14, SPARCL1, TES, ENO2, FNBP1, TSPAN1, GABRP, CDH1, BRINP3, PSAT1, NECAP1, NBPF10, NR4A2, TMEM255A, GCLM, ALDH1A1, SNX10, LMO4, TRIB2,
UFD1, CES1, ANXA1, CCR7, TMEM231, PLCE1, CTSE, LMO3, FABP6, MAGEA3, MUC16, ZHX2, HERPUD1, FBXL14, ZNF12, FGFR1, NFATC3, NLRP2, NEBL, GCLC, ZFP36L1, CCL2, RAB9A, CCN2, LSR,
DHDDS, TXNL4B, PERP, MAGEA12, MMP1, WSB2, TBC1D31, PADI2, PIP, POSTN, SCGB1A1, FOXC1, HSPA6, SKAP2, NR3C1, KRT20, GALNT12, MSLN, TAX1BP1, LY75, OPHN1, CNOT4, CYP4B1, IFT57, TPSAB1,
COL9A3, PIR, ZMAT3, CLDN4, SLC38A1, IER5, DUSP1, FAM107A, PRSS12, CCL5, CDS1, COLGALT2, EIF2AK1, FGF13, CCN1, CLU, SLC35A3, TFAP2C, BPIFA1, PRKD3, TGIF1, ITK, CYP1A1, FOSL1, SERINC5,
SFTPA2, MAMLD1, FBXO2, ZNHIT6, SAXO6, UCHL1, GPRC5A, PAQR3, COL4A5, AHCYL1, COL11A1, LCK, TRIM2, APOLD1, GDE1, FOXF2, PARP2, POU4F1, FEZ1, DNAI2, CHRDL1, FAM169A, AKR1C2

Gene set: SA-1459714
